Organism: Homo sapiens
Source: Enrichr library Sciplex Drug Perturbation Signatures 2025
Set type: genes differentially expressed after treatment with a drug or compound
Resource: https://jaspar.elixir.no/

Up-regulated or higher (498):
RPS3, CEP15, KPNA6, HELZ2, LASP1, KIAA0513, RPS19, SETD5, COX6A1, OBSL1, NECAB1, GPHN, IQANK1, VPS72, NQO2, WDR11, PGR, FGFR1, CHURC1-FNTB, SYTL2, ZMYND11, RPS2, FAM234A, TOM1L1, ZNF496,
MAP3K14, CD9, ATP1A4, APP, CLU, CAMKMT, HSP90AB1, NFE2L1, CMSS1, MFSD12, RABGEF1, RBM3, PTPRA, ZFAND3, LRP1B, TMCC1, MPZL1, SPRED2, CLSTN2, RFX3, ELF2, UNK, ELOVL6, DHX36, TFDP2,
DIAPH3, TOB1, DIP2C, SLC25A25, PTPN13, NCOA3, ENSA, BABAM2, HIVEP3, PGRMC1, BCCIP, KHDC1, CMIP, EXT1, VKORC1, NEBL, SH3D19, GSPT1, TMED10, SERINC5, PTMS, EHBP1, PRAG1, RNF41, RPS17,
MRPL13, FANCC, BLTP1, CELSR2, STAT1, LY6E, KLF3, RPL18, CNKSR3, ASH1L, RPS16, PITPNC1, ITGB4, RPL13A, PRKAG2, PNN, EXD3, XYLT1, PPP2R2C, SUPT3H, GPRC5A, B4GALT5, CTSA, TRPS1, MRPS18B,
NIBAN2, ATP6V0B, PRPF3, EEF2K, SEPTIN7, CPEB4, LGALS3BP, ATXN7, COX5A, RAB29, MAST4, RAB1A, MALRD1, RHOBTB3, XIAP, RPL12, ANKRD13D, EIF2AK2, HSPB1, SHISA9, CTNNA1, GALNT6, MYO9A, DDI2, SNF8,
MRS2, TRPC4AP, TMOD3, CCM2, PTPRF, PCSK6, LRRFIP1, PARD6B, NECTIN2, LRRC58, EMP2, MYL6, METRNL, VCL, GORASP2, POLR2A, DHCR7, RPSA, HDAC4, TRAK2, PIP5K1A, RPL30, MORF4L2, TRNT1, TMCO1,
SLC27A2, SMG6, RPL39, ADISSP, PRKAR2A, LOC102724023, STX8, PIP4K2A, TJP1, ERRFI1, GPBP1, BRIP1, HNRNPF, DOP1A, SCAP, OSBP2, WEE1, DNAJC5, ST14, CCNY, ACTR2, SERPINA2, TCFL5, MRPL10, ADAM15,
IFI6, ALCAM, BAZ1A, WDR83OS, BMP7, RPL11, RPS5, SMG5, EMB, ARHGAP24, CLPTM1, NCAM2, SF3B1, SLC35H1, YWHAQ, PCLO, ZNF804B, JUND, RPL29, TPM4, MLLT10, KAT6A, PCMTD2, THRAP3, COX8A,
PER2, CCND1, YEATS2, FANCA, TRIM56, OTUD7B, SLF2, TUFT1, MAPKAP1, ZNF516, KATNBL1, CAP1, TET2, TBL1X, TLK2, RPL35, MKRN1, TENM3, PDS5A, LATS2, ABHD12, MYBL2, CNN2, FRA10AC1, PLCB1,
KRT8, PRLR, STMP1, RPS27, RNFT1, ARHGAP26, BCL2L1, ZNF169, HACD3, PPP1R21, FASN, TNRC6A, PALLD, PHLDA2, RAPGEFL1, TRAPPC9, MCM10, ZNF429, TRA2A, TCF12, GRINA, GM2A, EPCAM, MAPKAPK5, CAMTA1,
TFF1, PCED1B, RPL38, KIFBP, ESF1, RPLP1, POTEF, GNG12, PAWR, RNF130, SLC4A2, SEZ6L2, SMIM14, NR4A3, EIPR1, HACD2, SLC9A7, PHF20L1, COX7A2, TBC1D9, SLC12A2, MYH9, LIMK2, EIF2B3, SMAD2,
OSBPL8, SYT1, SHTN1, CSNK1A1, PSMB5, SLC35F6, GTF2IRD2B, SLC38A1, AGPAT3, MYL12A, DSPP, PLOD2, ATP13A3, GNAQ, UGDH, DDX50, PAPSS2, LRIF1, DNM1L, RPS27A, PDE4D, SEC13, REST, VPS53, PDE8A,
LMTK2, RNF40, RPS7, SRPK2, MAML3, LAMP2, RPL37, RPS14, SULF2, TBC1D16, AP2M1, FRAS1, SSBP2, RAB31, ABHD3, PATJ, FMN1, PARD3, SPTLC2, UBR3, KMT2C, UCK2, SLC39A9, PRXL2A, CACNA1C,
PCDH7, YME1L1, LMNA, NCKAP5, ENO1, PDLIM5, ARRDC1, ARF4, RPL36, NOP53, SORCS1, EHMT1, CTSD, RPS28, RPL37A, SRPK1, SPINT2, MGLL, ATL2, RANBP17, TMEM64, CLIC4, RPL8, RASA2, TMTC2,
LAPTM4B, TAF13, SDK1, ADRM1, FAF1, BRAT1, PRKDC, HIP1, DGKH, CSDE1, RPS8, RACK1, EEIG1, ITGB6, YWHAZ, WAC, AHDC1, JUN, FTL, RPS4X, MUC1, EEF2, PIGU, SLC25A1, ATP2C1,
CLCN3, PTK2, NAALADL2, CNOT6, PPFIA1, GARRE1, LONP2, DSTN, MSH3, AHNAK, CST3, ANKRD28, TUBA1A, ELP4, ZSWIM7, SRD5A3, IDS, UGCG, USP1, RBM47, USP34, URI1, SUSD4, RAB3D, NOP58,
SPATA17, CFLAR, UBE2K, HECTD4, EHD4, SLC2A10, GPATCH2, SPAG9, LDOC1, MTDH, RPL15, HLA-E, SORT1, SQSTM1, THOC7, OLA1, PTPRG, LONRF2, PHC3, RNF43, SERBP1, FTSJ3, ATRX, MARVELD2, PTPN12,
COPG1, MDM2, RPLP0, INO80D, VMP1, SEMA3C, FN1, HSF1, MXD4, RNF149, DYRK1A, BSG, ABCA5, PLXNA4, ESYT1, PRR14L, MAP7, PHACTR2, COX4I1, SPIDR, TASOR, MARCHF1, SH3BGRL3, MIDEAS, HOOK3,
CALR, TMBIM6, MBOAT7, MLXIP, ZZEF1, CCDC85B, IER3, USP36, CBX1, TIMP3, TOPBP1, KYNU, FARP1, SNX9, WDR59, WASF2, FOXP1, SCD, TRAM2, PPM1D, WDPCP, NALF1, SHARPIN, GFOD1, MRNIP,
NUP214, DFFA, ACTN1, RPS21, ATP2B4, DENND1A, POU2F1, TRIM33, POGZ, GOLGB1, ZNF107, PXDN, UBE2H, SLC9A8, POC1B, CENPP, NCOA7, TRIM37, DST, PSMD6, EEF1A2, VAV3, USP12

Down-regulated or lower (498):
NRG3 CHD1L EIF3A ATXN7L1 PTRH2 DDB2 ANKRD52 ADGRV1 SLC35E1 CKAP5 PPM1G ZNF654 CEP128 TUBA1B SIN3B ATAD2B SPPL2A PRKCE NT5C2 SEMA4B EIF4G1 BRCA1 HBS1L HEATR5B NRIP1
RRP36 DOP1B ADAT1 SNX29 ZNFX1 USP15 OSBPL1A PCNT SMC4 DNPEP EIF2S1 ZHX3 RTN4 TNPO1 PTBP3 VPS54 MAP4K4 PCMT1 RDX PPP1R12A UBC ADAMTS19 MAPK9 RAPGEF1 EIF4B
PRRC2B LMBR1 UBE2E2 ZNF704 PPIP5K2 GMEB1 APOD COG8 CASK ZBTB7A RMND1 GLE1 ICA1 PPP6R3 THOC2 LLGL2 ENPP1 TACC1 CBFA2T2 EIF5B NPLOC4 TCF7L2 HAT1 RPRD2 IGSF3
SUMF2 BIRC6 CUL3 SNX1 DIAPH1 PNPT1 ASCC3 JMJD1C TEX14 ABI1 SMURF1 RTN4RL1 GNA12 MDH2 ELOF1 RPL6 NELFE ELP2 CEP192 SLC38A2 NDUFAB1 CBX3 RBFOX2 RPS24 PPP6R2
NRDC USF3 ZNF800 PRRC2C RALGAPA2 MPP2 RPS9 MAN1A2 RAD51B DSG2 PUM1 HEATR1 NEDD4L RAD21 TLK1 SPATA7 CHLSN SIPA1L3 CREBZF SAP30BP YWHAE SMYD3 FBXL20 FAM120B ETFA
PMEPA1 PTGES2 ERBB4 TOP2A CDC50A SLC24A3 PLEKHA7 TANK BMERB1 PRR11 TEAD1 DHDDS POLDIP3 BRF1 USP7 SELENOS FTO LARP4B PKM STRN3 INPP4B CYRIB UBE4A NOL11 SSH2
TAF7 CDK6 PPM1B WDR73 ROCK1 CTNND2 UBL4A IGF1R DNAJB6 PRPF38B NPAS3 SNRNP200 GATA3 MECOM UGGT1 BCAS1 ZZZ3 CALCR PDIA4 PBX3 CCT2 PPP2R5E TNPO2 XPO1 NIPAL2
PRPF6 BTBD7 THSD4 GPR137C CLN6 GAPDH BTRC SIL1 ATL3 TTF2 IGFBP5 ATXN1 GLYR1 NOLC1 TRAM1 USP13 MARK3 CDK13 DLG5 RBMX MGMT ADIPOR2 RERE VWA8 PHTF2
ERCC6L2 CTDSPL2 DCAF7 SUPT5H PTGES3 SIPA1L1 TRIO GREB1 DNM2 RNF213 BPTF STARD13 ARHGAP11B MACF1 UBE3D DIAPH2 GON4L GNAS ARPP19 ZSWIM5 TANC2 SEC14L1 FLOT1 NVL UBE2N
TTC17 GRB2 SPATS2 MACROD2 GSE1 WWP2 SLC27A4 MAP3K3 ANP32B NIPBL PPP2R5C TRIM24 RABGAP1 MKI67 RMND5B TASOR2 RGS6 PITPNA EXOC6B TRRAP ARMH3 LIMS1 KIF22 ADARB1 CYP1B1
FRMD5 MAU2 KIF14 MPHOSPH8 ILRUN TUBD1 CALM2 SKP1 KNL1 ANKRD11 ZNF124 PLEKHA6 MLPH MARCHF9 BCAS3 ASXL2 TRIP12 ATP1B3 AURKA HDAC2 PACS1 IGFBP2 LIN52 SCAPER SCUBE2
COX15 NAP1L1 ATP11C MOB1A GTF3C1 POLG2 GAREM1 RALGPS2 GPC6 PPP4R3A STK24 CHPF ZFYVE16 NCOA6 SOX4 PI4KA ZC3H14 SEC31A ARID2 NUP160 FBXO46 EMC8 ARMC9 AHI1 NBEA
CD81 PPP3CA INTS4 SERINC1 BASP1 CRKL PLEC IRS1 HNRNPC GALC ZMIZ1 ITGB5 ATP5MJ PROSER3 PFKL GEN1 IDE CCT3 EIF4G3 HDLBP CLOCK DLG1 KRT19 LARGE1 AREL1
DICER1 ESR1 SLC25A3 MCCC2 SLC6A14 TAX1BP1 HNRNPD SBNO1 PFN1 AGO2 PIEZO1 PIK3C2A CCSER1 MACO1 DOCK1 RHOA GNGT1 TOM1L2 EVL DIDO1 DNAJC1 DCLK1 ZNRF3 ITPRID2 TMEM150C
GALNT10 LUZP1 CCNI HSP90AA1 HNRNPAB SLC9A1 IFI27 SCYL2 KHSRP ZNF638 NAAA RBMS1 SNX6 ZNF652 BRMS1L MYOF EPHA6 MARCHF5 ANKRD50 CUL5 SLC25A29 PSMA3 GALNT3 PRRC2A TIAL1
AGFG1 KHDRBS1 ANKRD26 MYO5C H1-10 ZBTB4 PHYKPL TRIP11 TXNDC16 BAZ2A DMTF1 H2AZ2 AREG TUBB CAPN7 MRPL41 MCM6 DCDC2 VTI1A GPATCH8 HOOK2 RPRD1A RTN3 ATXN2 CSTPP1
ODR4 LRBA SLTM CPNE1 RHPN2 DCPH1 MAGI3 CHD4 RNGTT RB1CC1 FANCM GMDS UVRAG RPL36A TIAM1 BMPR2 PSMB4 ARID4B ZNRF1 COX6C NUP58 GNA14 SOS1 USP3 JADE2
KIAA0319L RABEP1 SASH1 FCF1 MAGT1 ACAP2 RAPGEF2 SAPCD2 RPN2 PCNX1 CHD6 TPR HUWE1 NAA25 LNPEP WDFY3 FANCD2 HS6ST3 FLNA HECTD2 BRD2 MIPOL1 UBE2Z TPX2 TNK2
NF1 KAZN INTS8 FBXW11 SKA2 GPD1L SLC7A2 ZRANB1 TSC22D1 VPS13B PTEN KRT18 SAE1 CSE1L SNRNP40 SACK1B PREX1 VGLL4 NCOA2 DOCK4 PHIP MON2 DYNC1H1 IGFBP4 TMEM178B
ANO10 NPNT TBCA BRD4 RPS6KB1 SNTB2 PTCD3 PPIG GPS1 WASL PRKAA1 RNF24 NCOR1 PI4KB MKLN1 REV3L LDLRAD4 MAPT DYM MIS18BP1 DSCAM COL4A5 USP32

Gene set: MCF7 SIRTINOL 100NM 24H
